# Dimethyl fumarate_SNU-423

Organism: Homo sapiens
Source: Harmonizome dataset Tahoe Therapeutics Tahoe 100M Perturbation Atlas
Set type: drug perturbation
Association: gene-drug perturbation associations by differential expression of gene following drug perturbation
Measurement: gene expression by RNA-seq

Dimethyl fumarate perturbation in SNU-423 cell line (Tahoe Therapeutics)

Increased expression (100):
- FRMD4A (FERM domain containing 4A)
- FN1 (fibronectin 1)
- COL6A3 (collagen type VI alpha 3 chain)
- MYH9 (myosin heavy chain 9)
- PDE10A (phosphodiesterase 10A)
- DST (dystonin)
- KCNMA1 (potassium calcium-activated channel subfamily M alpha 1)
- EDIL3 (EGF like and discoidin domains 3)
- SOD2 (superoxide dismutase 2)
- GLIS3 (GLIS family zinc finger 3)
- VCL (vinculin)
- MSN (moesin)
- IQCJ-SCHIP1 (IQCJ-SCHIP1 readthrough)
- SMAD3 (SMAD family member 3)
- ATXN1 (ataxin 1)
- TNS3 (tensin 3)
- EXT1 (exostosin glycosyltransferase 1)
- SPARC (secreted protein acidic and cysteine rich)
- BICC1 (BicC family RNA binding protein 1)
- DCBLD2 (discoidin, CUB and LCCL domain containing 2)
- VCAN (versican)
- HDAC9 (histone deacetylase 9)
- FNDC3B (fibronectin type III domain containing 3B)
- GRIN2A (glutamate ionotropic receptor NMDA type subunit 2A)
- C3 (complement C3)
- IMMP2L (inner mitochondrial membrane peptidase subunit 2)
- TANC2 (tetratricopeptide repeat, ankyrin repeat and coiled-coil containing 2)
- JMJD1C (jumonji domain containing 1C)
- FTH1 (ferritin heavy chain 1)
- VMP1 (vacuole membrane protein 1)
- AGAP1 (ArfGAP with GTPase domain, ankyrin repeat and PH domain 1)
- NAV2 (neuron navigator 2)
- MAGI2 (membrane associated guanylate kinase, WW and PDZ domain containing 2)
- MYOF (myoferlin)
- GBE1 (1,4-alpha-glucan branching enzyme 1)
- TENT5A (terminal nucleotidyltransferase 5A)
- TRIO (trio Rho guanine nucleotide exchange factor)
- SDK1 (sidekick cell adhesion molecule 1)
- ZMIZ1 (zinc finger MIZ-type containing 1)
- VEGFA (vascular endothelial growth factor A)
- CD44 (CD44 molecule (IN blood group))
- NAV1 (neuron navigator 1)
- SLC38A2 (solute carrier family 38 member 2)
- ABCA1 (ATP binding cassette subfamily A member 1)
- TGFBI (transforming growth factor beta induced)
- SEPTIN9 (septin 9)
- EGR1 (early growth response 1)
- RBMS3 (RNA binding motif single stranded interacting protein 3)
- LPP (LIM domain containing preferred translocation partner in lipoma)
- EEF2 (eukaryotic translation elongation factor 2)
- AKAP12 (A-kinase anchoring protein 12)
- SMYD3 (SET and MYND domain containing 3)
- NHS (NHS actin remodeling regulator)
- LRRFIP1 (LRR binding FLII interacting protein 1)
- FNIP1 (folliculin interacting protein 1)
- RNF213 (ring finger protein 213)
- FLNB (filamin B)
- NABP1 (nucleic acid binding protein 1)
- PHLDB2 (pleckstrin homology like domain family B member 2)
- CALD1 (caldesmon 1)
- ITGA3 (integrin subunit alpha 3)
- STAT1 (signal transducer and activator of transcription 1)
- CADM1 (cell adhesion molecule 1)
- SFTPA2 (surfactant protein A2)
- APLP2 (amyloid beta precursor like protein 2)
- GPC6 (glypican 6)
- MAML2 (mastermind like transcriptional coactivator 2)
- CDK19 (cyclin dependent kinase 19)
- EPAS1 (endothelial PAS domain protein 1)
- RAD51B (RAD51 paralog B)
- SRRM2 (serine/arginine repetitive matrix 2)
- FRMPD4 (FERM and PDZ domain containing 4)
- ABL2 (ABL proto-oncogene 2, non-receptor tyrosine kinase)
- BNIP3 (BCL2 interacting protein 3)
- ZSWIM6 (zinc finger SWIM-type containing 6)
- ASAP1 (ArfGAP with SH3 domain, ankyrin repeat and PH domain 1)
- PPFIBP1 (PPFIB scaffold protein 1)
- EGFR (epidermal growth factor receptor)
- SPTBN1 (spectrin beta, non-erythrocytic 1)
- NR3C1 (nuclear receptor subfamily 3 group C member 1)
- PABPC1 (poly(A) binding protein cytoplasmic 1)
- IFIT2 (interferon induced protein with tetratricopeptide repeats 2)
- CCNL1 (cyclin L1)
- MYCBP2 (MYC binding protein 2)
- GOLGB1 (golgin B1)
- NDRG1 (N-myc downstream regulated 1)
- COL8A1 (collagen type VIII alpha 1 chain)
- ZHX2 (zinc fingers and homeoboxes 2)
- AKT3 (AKT serine/threonine kinase 3)
- CLIC4 (CLIC family member 4)
- SDC4 (syndecan 4)
- HIVEP2 (HIVEP zinc finger 2)
- COL5A1 (collagen type V alpha 1 chain)
- PSD3 (pleckstrin and Sec7 domain containing 3)
- RND3 (Rho family GTPase 3)
- FRMD5 (FERM domain containing 5)
- SHB (SH2 domain containing adaptor protein B)
- RAI14 (retinoic acid induced 14)
- IL1RAPL1 (interleukin 1 receptor accessory protein like 1)
- MICAL2 (microtubule associated monooxygenase, calponin and LIM domain containing 2)

Decreased expression (100):
IER3 TMSB10 VIM HSPA5 RPS24 FTL PTMA TPT1 RPL35A ERO1A RPS27A RPLP1 RPL23 NAP1L1 NPM1 PNRC1 HIF1A MARCKS TOP2A ARL6IP1 WTAP UGCG HSP90B1 MT2A ACSL4
RPLP2 MATR3 NUCKS1 SRGN RPL36A KDM3A ANLN CENPF RPS8 CALM2 CALR UBC HNRNPH1 RPS23 RPL34 HNRNPA2B1 HNRNPU SF3B2 RPL32 NAMPT MXI1 RYBP IRF2BP2 MAP3K2 CD63
RPL31 RRBP1 RPL26 TKT NT5C2 WDR45B SLC25A36 AHNAK TPX2 TXNRD1 LCORL RPS25 GARS1 EIF1 FAM162A PJA2 PGK1 PRR11 HLA-B RPL19 RPL5 DEK NPEPPS RPL38 TCEAL9
NPR2 MARCHF6 WSB1 NUP58 QKI RPL12 TSC22D2 P4HA2 LMAN1 SPAG9 INSIG1 EIF3E RPL7 NIPBL RPS21 KIF4A CD55 PTGES3 TOP2B MKI67 CD70 HSP90AA1 USP3 TTK RPS5
